Organism: Homo sapiens
Source: Enrichr library Drug Perturbations from GEO
Set type: genes differentially expressed after treatment with a drug or compound
Resource: http://www.ncbi.nlm.nih.gov/geo/

Up-regulated or higher (265):
ABCC3, ACSF2, ADAMTS9, AKR1C3, AKR1C4, ALDH1A1, ANKRD33, ANOS1, APOC1, ARHGEF3, ARID5B, ARMCX2, ARSA, ASAP3, ASIC1, ASS1, ATP2B1-AS1, B4GALT5, BCL3, BCL6, BGN, BHLHE41, BMP2, BPIFB1, BRINP1,
BTG1, C1QTNF5, C1R, C1RL, C1S, C3, CA11, CASTOR3P, CBLB, CD14, CD24, CDH11, CEBPD, CES2, CFB, CFLAR, CHKB, CITED2, CLDN11, CLIC3, CLIP3, CLN3, CNKSR3, COL16A1, COL1A2,
COL7A1, COL8A1, CORO6, CREBRF, CTIF, CTSD, CTSF, CYBRD1, DDIT4, DEFB1, DHRS3, DNAL4, DNASE2, DPP7, EFEMP2, EFNA1, EFNB2, EFNB3, EPB41L4A-AS1, FAM149B1, FCGRT, FOXO4, FTH1, FTH1P3, GAA,
GABARAPL1, GAS1, GBP2, GFPT2, GLS, GLT8D2, GPC6, GRINA, GRN, GSDME, GSTK1, H2AC18, H2AC19, H2AC6, H2BC12, H2BC21, H3C11, H4C14, H4C8, HBP1, HCFC1R1, HEG1, HIF1A, HMOX1, HSD17B14,
HTRA1, IDH1, IFI27, IFI35, IFI44L, IFI6, IFITM1, IFITM2, IFITM3, IFNGR1, IGBP1, IGFBP3, IGFBP4, IGIP, IL13RA2, IL1R1, IRX3, ISG15, ISYNA1, ITGAV, KAZALD1, KCNB1, KCNJ16, KCNJ2, KLHL24,
LAMA5, LAMB2, LEMD1, LGALS3BP, LHPP, LMBRD1, LMO1, LRMDA, LXN, MAP3K8, MARF1, MFGE8, MIR100HG, MN1, MVP, MXD4, MXRA5, NABP1, NAGLU, NEU1, NFE2, NINJ1, NIPAL3, NNMT, NR2F1,
NREP, NTNG1, NUDT14, NUPR1, OGT, PAPLN, PARP14, PARP9, PCED1A, PDGFRB, PDGFRL, PDK3, PGAP3, PHF21A, PIK3IP1, PLAAT4, PLBD2, PLEKHS1, PNCK, PNPLA7, POR, PSAP, PTGIS, PYROXD2, RAB40B,
RABAC1, RAPGEF3, RARRES1, RBM6, RCOR3, RHBDD2, RN7SK, RPL13A, SAA2, SAT1, SCNN1A, SCPEP1, SEL1L3, SEMA3C, SGSH, SIDT2, SIX4, SKAP2, SLC16A2, SLC1A3, SLC20A2, SLC25A37, SLC2A3, SLC33A2, SLC48A1,
SLC4A11, SLPI, SMAD6, SMIM14, SNORD13, SNORD3A, SNORD3C, SNORD3D, SORCS2, SOX4, SPACA6, SPARC, SPATA20, SPOCK1, SPSB3, SSPN, ST6GALNAC2, STAT2, STC1, STING1, SULF2, SUMF1, SUMF2, SUSD2, SYT11,
TANC1, TBL1XR1, TCEAL8, TENT5A, THBS2, THBS3, TMEM106B, TMEM120A, TNFRSF14, TNFSF10, TNS3, TP53INP1, TPP1, TRAPPC6A, TSPAN31, TTC17, TXNIP, UBA7, UBAP1, UBXN6, USP49, VASN, VCAN, VGLL4, VTN,
WBP1, WDR19, WFDC2, WSB1, XIST, YPEL3, YPEL5, ZBTB20, ZCWPW1, ZFP90, ZNF425, ZNF467, ZNF581, ZNF608, ZSWIM7

Down-regulated or lower (335):
ACOX2, ACYP1, ADAMTS1, ALDH1A3, ANLN, APOBEC3B, ARHGAP33, ASF1B, ASPM, ATAD2, ATL3, AUNIP, AURKA, AURKB, AXL, BAIAP2L2, BARD1, BCL2L12, BIRC5, BLM, BORA, BRCA1, BRI3BP, BUB1, BUB1B,
C5orf46, CAVIN3, CBR3, CCN1, CCNA2, CCNB1, CCNB2, CCNF, CD83, CDC20, CDC25C, CDC45, CDCA2, CDCA3, CDCA4, CDCA5, CDCA7, CDCA8, CDH4, CDK1, CDK2, CDKN3, CDT1, CEMIP, CENPA,
CENPE, CENPF, CENPK, CENPM, CENPN, CENPU, CENPW, CEP55, CFAP119, CHAF1A, CHAF1B, CKAP2, CKAP2L, CKAP5, CKS1B, CKS2, CMSS1, CNOT9, COTL1, CPED1, CSE1L, CSTF2, CTPS1, CTSV, CXCL8,
CYP24A1, DCTPP1, DDAH1, DDIAS, DDX39A, DEK, DEPDC1, DEPDC1B, DHFR, DIAPH3, DKC1, DKK1, DLGAP5, DNAJC9, DONSON, DRAP1, DSN1, DTL, E2F2, E2F7, EBNA1BP2, ECT2, EFHD2, EIF5A, EMP1,
ENO1, ERCC6L, ESPL1, EXOSC8, EZH2, EZR, F3, FAM111A, FANCB, FANCG, FANCI, FBXO5, FEN1, FGFBP1, FIRRM, FOSL1, FOXM1, G0S2, GGCT, GINS2, GLO1, GMNN, GPAT3, GPSM2, GTSE1,
H2AX, H2AZ1, H4C3, HAUS8, HES4, HJURP, HMGB2, HMMR, HNRNPA1P10, HNRNPAB, HPRT1, HROB, HSPA14, HSPE1, IL1B, IL6, IPO4, IRAK1, ITPKA, JPT1, KHDRBS3, KHSRP, KIF11, KIF14, KIF15,
KIF20A, KIF20B, KIF23, KIF2C, KIF4A, KIFC1, KNSTRN, KPNA2, KRT7, KRT80, LIF, LIG1, LMNB1, LMNB2, LOC401127, LOC81691, LPL, LPXN, LRRN4, LYAR, MAD2L1, MANCR, MAPK13, MASTL, MCM10,
MCM2, MCM3, MCM4, MCM5, MCM6, MCM7, MELK, MICAL2, MIR1228, MIR586, MKI67, MND1, MOCOS, MRTO4, MT1G, MTFP1, MXD3, NCAPD2, NCAPG, NCLN, NDC1, NDC80, NEK2, NEMP1, NOLC1,
NOP56, NRGN, NUF2, NUP62CL, NUSAP1, ODC1, OIP5, OIP5-AS1, PA2G4, PAQR4, PBK, PCBD1, PCLAF, PDSS1, PEA15, PGAM1, PHF19, PHGDH, PIMREG, PKMYT1, PLK1, PLK4, POC1A, POLA2, POLE,
POLE2, POLQ, POLR2D, PPIH, PPIL1, PRC1, PRELID1, PRIM1, PRR11, PSMC3, PSMD12, PSMG1, PSRC1, PTTG1, PTTG3P, RABEPK, RACGAP1, RAD51AP1, RAD54L, RANBP1, RBM15, RBM3, RFC3, RFC4, RFWD3,
RGS7, RMI2, RNASEH2A, RPL29, RRM1, RRM2, RUMY4, RUSC1, S100A16, SACK1D, SAPCD2, SERPINE1, SFN, SGO1, SIVA1, SKA1, SKA3, SKP2, SLC25A19, SLC2A4RG, SLC3A2, SLC7A1, SLC7A5, SLFN11, SMC2,
SMC4, SMS, SNAR-A1, SNORD16, SNORD36A, SNORD57, SNORD68, SNORD96A, SPAG5, SPC24, SPC25, SPDL1, SRM, SRSF1, SSRP1, STIL, SUV39H1, SYNCRIP, TACC3, TAGLN, TEDC2, TFAM, TFDP1, THBS1, THOP1,
TIMM10, TIPIN, TK1, TMEM106C, TMEM109, TMEM14B, TNFRSF12A, TOP2A, TPX2, TRIP13, TROAP, TTF2, TTK, TTLL12, TUBA1A, TUBA1B, TUBA1C, TUBA4A, TUBB, TUBB2A, TUBB3, TUBB4B, TUBB6, TXNDC12, TYMS,
TYMSOS, UBE2C, UBE2T, UCHL5, UCK2, UHRF1, WDR62, XDH, XRCC3, ZWINT

Gene set: vemurafenib DB08881 human GSE37441 sample 2561
Study: GSE37441
